Organism: Homo sapiens
Source: Enrichr library LINCS L1000 Chem Pert
Set type: genes differentially expressed after treatment with a drug or compound
Resource: https://clue.io/

Up-regulated or higher (18):
ACAA2, ARID4B, ATP2B1, ATXN10, COCH, COLGALT2, COPS7B, COPZ1, CTSL, DCAF11, EXO5, EXOC6B, GULP1, ITCH, KAT6A, PKLR, PTMA, ST8SIA2

Down-regulated or lower (30):
ABHD2, ADCY2, ADK, AOX1, ARHGAP32, ARHGAP33, ATP6V1D, BCLAF1, BTN3A1, C2orf72, CCDC144A, CCT8L2, CCZ1, CHRNA4, CLEC1B, CLEC7A, CTTN, DHRS2, DYNC2LI1, EIF5A, FGFR1, GM2A, HBB, LYRM1, NPR2,
OXCT1, PIGB, PLS1, PLSCR1, PSMC6

Gene set: CPC002 VCAP 6H-aloisine a-10.0
